Gene list: 9hr pemoline
Species: Rattus norvegicus
Database: Enrichr library TG GATES 2020
Set type: genes differentially expressed in rat or human cells and tissues after a compound
Resource: https://toxico.nibiohn.go.jp/english/

Genes (110):
- Tom1l2 (target of myb1 like 2 membrane trafficking protein)
- Ppm1k (protein phosphatase, Mg2+/Mn2+ dependent, 1K)
- Thoc3 (THO complex subunit 3)
- Ca8 (carbonic anhydrase 8)
- Pxylp1 (2-phosphoxylose phosphatase 1)
- Fundc2 (FUN14 domain containing 2)
- Ppargc1a (PPARG coactivator 1 alpha)
- LOC102546992 (uncharacterized LOC102546992)
- Tm7sf3 (transmembrane 7 superfamily member 3)
- P2ry2 (purinergic receptor P2Y2)
- Gclc (glutamate-cysteine ligase, catalytic subunit)
- Fam89a (family with sequence similarity 89, member A)
- Crot (carnitine O-octanoyltransferase)
- Alad (aminolevulinate dehydratase)
- Phtf2 (putative homeodomain transcription factor 2)
- Mal2 (mal, T-cell differentiation protein 2)
- Hspa1a (heat shock protein family A (Hsp70) member 1A)
- ZFP750
- H6pd (hexose-6-phosphate dehydrogenase (glucose 1-dehydrogenase))
- Dusp1 (dual specificity phosphatase 1)
- Hsd17b12 (hydroxysteroid (17-beta) dehydrogenase 12)
- Akr7a3 (aldo-keto reductase family 7 member A3)
- Fdx2 (ferredoxin 2)
- Me1 (malic enzyme 1)
- Cep152 (centrosomal protein 152)
- Abcg5 (ATP binding cassette subfamily G member 5)
- Pigu (phosphatidylinositol glycan anchor biosynthesis, class U)
- Stk35 (serine/threonine kinase 35)
- RGD1559600 (RGD1559600)
- Myc (MYC proto-oncogene, bHLH transcription factor)
- Atp1b1 (ATPase Na+/K+ transporting subunit beta 1)
- Cxcl14 (C-X-C motif chemokine ligand 14)
- Klf12 (KLF transcription factor 12)
- Gpt2 (glutamic--pyruvic transaminase 2)
- Irf2bpl (interferon regulatory factor 2 binding protein-like)
- Mvd (mevalonate diphosphate decarboxylase)
- Abhd11 (abhydrolase domain containing 11)
- Ube2l6 (ubiquitin-conjugating enzyme E2L 6)
- Snx11 (sorting nexin 11)
- Grem2 (gremlin 2, DAN family BMP antagonist)
- Tk1 (thymidine kinase 1)
- Abca1 (ATP binding cassette subfamily A member 1)
- Ak4 (adenylate kinase 4)
- Ccnd1 (cyclin D1)
- Dapk1 (death associated protein kinase 1)
- Apol7a (apolipoprotein L7A)
- Akr1d1 (aldo-keto reductase family 1, member D1)
- Pm20d2 (peptidase M20 domain containing 2)
- Aqp8 (aquaporin 8)
- Gclm (glutamate cysteine ligase, modifier subunit)
- Trib1 (tribbles pseudokinase 1)
- Nnmt (nicotinamide N-methyltransferase)
- Ces1d (carboxylesterase 1D)
- Timm21 (translocase of inner mitochondrial membrane 21)
- Akr1c3l1 (aldo-keto reductase family 1 member C3-like 1)
- Chmp4c (charged multivesicular body protein 4C)
- Sectm1b (secreted and transmembrane 1B)
- Bckdhb (branched chain keto acid dehydrogenase E1 subunit beta)
- St3gal1 (ST3 beta-galactoside alpha-2,3-sialyltransferase 1)
- Cyfip2 (cytoplasmic FMR1 interacting protein 2)
- Pabpc1l2a (poly(A) binding protein, cytoplasmic 1-like 2A)
- Scly (selenocysteine lyase)
- Myorg (myogenesis regulating glycosidase)
- Pamr1 (peptidase domain containing associated with muscle regeneration 1)
- Hacl1 (2-hydroxyacyl-CoA lyase 1)
- Fads2 (fatty acid desaturase 2)
- Chac2 (ChaC glutathione specific gamma-glutamylcyclotransferase 2)
- Fbxo46 (F-box protein 46)
- Ptms (parathymosin)
- Fpgs (folylpolyglutamate synthase)
- Ctss (cathepsin S)
- Rt1-ec2 (RT1 class Ib, locus EC2)
- Igfbp2 (insulin-like growth factor binding protein 2)
- Ltc4s (leukotriene C4 synthase)
- Gzma (granzyme A)
- Capg (capping actin protein, gelsolin like)
- P2rx7 (purinergic receptor P2X 7)
- Plekha6 (pleckstrin homology domain containing A6)
- Il1b (interleukin 1 beta)
- Sec22a (SEC22 homolog A, vesicle trafficking protein)
- Lims2 (LIM zinc finger domain containing 2)
- Nudt4 (nudix hydrolase 4)
- Cyp4a8 (cytochrome P450, family 4, subfamily a, polypeptide 8)
- Slco1a4 (solute carrier organic anion transporter family, member 1a4)
- Slc25a23 (solute carrier family 25 member 23)
- Dcn (decorin)
- Gch1 (GTP cyclohydrolase 1)
- Cirbp (cold inducible RNA binding protein)
- Lgals9 (galectin 9)
- Adh4 (alcohol dehydrogenase 4 (class II), pi polypeptide)
- Jund (JunD proto-oncogene, AP-1 transcription factor subunit)
- Stat3 (signal transducer and activator of transcription 3)
- Slc25a10 (solute carrier family 25 member 10)
- CRXOS
- MEMO1P1
- Abcg8 (ATP binding cassette subfamily G member 8)
- Ndufv3 (NADH:ubiquinone oxidoreductase subunit V3)
- Cryl1 (crystallin, lambda 1)
- Serpina7 (serpin family A member 7)
- Got1 (glutamic-oxaloacetic transaminase 1)
- Plcxd2 (phosphatidylinositol-specific phospholipase C, X domain containing 2)
- Tnfaip8l1 (TNF alpha induced protein 8 like 1)
- Gadd45g (growth arrest and DNA-damage-inducible, gamma)
- L3hypdh (trans-L-3-hydroxyproline dehydratase)
- Slc16a10 (solute carrier family 16 member 10)
- Nat8f4 (N-acetyltransferase 8 (GCN5-related) family member 4)
- Ifi44 (interferon-induced protein 44)
- Pklr (pyruvate kinase L/R)
- Abcb1a (ATP binding cassette subfamily B member 1A)
- Ppp2r2b (protein phosphatase 2, regulatory subunit B, beta)
